# GPR87 knockdown 96h PC3

Organism: Homo sapiens
Source: Enrichr library L1000 Kinase and GPCR Perturbations
Set type: genes differentially expressed after knockdown, knockout, mutation or overexpression of the named gene
Resource: https://clue.io/

Up-regulated or higher (300):
AANAT, ABHD8, ADAMTS13, ADARB2, AGGF1, AGPAT4, AGRN, AK2, AKT2, AMPH, APOL5, ARMC7, ASMTL-AS1, ATRX, AVP, AVPR1A, AVPR1B, AVPR2, BARX1, BAX, BCL3, BICDL1, BMX, BRD3OS, BTNL2,
C1QB, C8G, CA7, CACNA1E, CACNA1G, CARD10, CASP10, CASS4, CCDC57, CCNG2, CCSER2, CCT8L2, CDK3, CDX1, CHMP5, CHRNA4, CKS2, COL19A1, COQ7, CRB1, CROCCP3, CRYBB1, CRYGA, CYP2A7P1, DAXX,
DCAF13, DDX18, DDX28, DDX43, DERL1, DGCR6L, DGKG, DISC1, DMAC2, DMAC2L, DMTF1, DNAH3, DNM3, DTX3, DUSP21, DUX4L8, E2F3, EDC3, EFNA4, EIF2B5, EIF2S2, EPB41L4A, EXOC2, FAAP24, FAM90A1,
FBXL14, FBXL18, FIG4, FOXD3, FRMD1, FSCN2, FSD1, FUCA1, FXN, FZD1, G3BP1, GABRQ, GABRR2, GATA1, GATA2, GATB, GEMIN8, GFAP, GFOD3P, GGT1, GLRA2, GLRX3, GNAQ, GOT1, GPR173,
GPR4, GPRC5B, GRIA1, GRIP1, GTF3C3, GTF3C5, GTPBP1, GUCY2F, H1-1, H2AC18, H2AP, H3C10, H3C8, HAPLN2, HCRT, HES1, HFE, HNRNPK, HOXA5, HOXA7, HROB, HS2ST1, HSPA8, HSPA9, HYI,
ID2, IFT56, IL18BP, INSL5, IRF2, JPH3, JRK, KCNC3, KCNG2, KCNJ5, KDM5B, KIFC3, KIR2DS1, KLHL1, KLHL12, KLK14, KRTAP1-1, KXD1, LAMP2, LFNG, LHX3, LIPA, LOC100505870, LOC389906, LRIT1,
MAP2K5, MAPK4, MAU2, MC2R, MCOLN3, MED14, MEF2C, METTL5, MGAT3, MIR600HG, MIR622, MKRN7P, MOB1A, MOS, MS4A12, MTHFR, MTHFSD, MTNR1B, MTRF1, MTSS2, MYBPC3, MYH15, MYL9, NCAPH2, NCKIPSD,
NCR2, NDUFB6, NGB, NOC4L, NOD1, NOL8, NOS1, NPHP1, NPR3, NTN3, NUP85, OAZ3, OBSCN, OR2C1, OR7E47P, OSBP, PACSIN3, PCDHA10, PCDHB1, PDYN, PFKFB2, PHF2, PNO1, POLR2E, POLRMT,
POU3F4, PPARD, PPARG, PPIB, PPIP5K1, PPP1R37, PRDM11, PRDM12, PRIM2, PRKCD, PROP1, PRX, PSMD5, PTMS, PTPRE, RAP1GAP, RARB, RBBP5, RBM12B-AS1, RBM7, RBPJL, REPS1, RNF122, RNF31, RPA1,
RPL37A, RREB1, RRS1, RUNX1, RYK, S1PR5, SAFB2, SARDH, SCAND2P, SEC14L3, SERPIND1, SFRP5, SHH, SLC24A1, SLC25A12, SLC25A23, SLC2A10, SLC35A1, SLC52A1, SLC6A1, SLC6A9, SLC8B1, SLC9A3, SLTM, SNX3,
SOX2, SOX4, SPAG11A, SPI1, SRP19, SSX3, SSX7, ST8SIA4, STAP2, STX8, SUMO3, TAF9B, TAS2R3, TBC1D29P, TBL1X, TCP10L3, TIMP2, TLN1, TMEM143, TMSB10, TNP1, TONSL, TP53BP1, TRAIP, TRIM31,
TRIM46, TRPV5, TSSK2, TUBGCP4, UBAP1, UNKL, USP22, VWA7, XRCC3, YEATS2, ZBED4, ZC3H12A, ZC3H7B, ZER1, ZFP36, ZFTRAF1, ZFYVE9, ZG16, ZMYM3, ZNF10, ZNF224, ZNF32, ZNF362, ZNF428, ZSCAN9

Down-regulated or lower (300):
MOXD1, SMC1A, WWP1, BTBD18, PTPN13, TENM4, SLC35E2B, EFCAB14, ELP5, ANKRD26, SLC9D1, TAF12, GNAT2, IGHG1, CIDEC, ZNF821, KLHL22, LRRFIP1, RPL7A, ADAM2, CT62, STX10, COG2, ADAM5, STX12,
RGS17, CHD2, VPS54, RPLP0, LINC00574, DESI1, PRKRIP1, RPS13, TRPC1, MC5R, TOP3A, CST8, NDUFAF5, YY2, PRKN, PASK, CTSL, ARAP1, BRD7P3, TGM5, COX8A, RPL13P5, UPK1B, BLCAP, KRT34,
PLD3, NISCH, SKIC8, RAN, CTNNAL1, LOC100287483, TBXA2R, PIP4K2B, GOLGA2P5, LMBR1L, PLPPR2, EIF4B, C1orf105, SZT2, LRP1, AACS, UTP3, IFNA10, RPL23A, C1orf35, CHAC1, CSK, TIMP1, LY6G5C, MMP26,
TREX2, NSUN5P2, RPL32, SRSF6, DHX58, RPS27, HRH1, CCNA2, OR52A1, TDRD3, CDK5R2, TIMELESS, RPL13A, CNPPD1, OXSR1, DICER1, TTPA, CDCA3, SH3TC2, TM2D1, ZNF276, HIC1, CHD7, STOML1, MEOX1,
MCM3, SNX6, SCMH1, ZEB1, TCERG1, GLE1, SFXN3, ERGIC2, MBNL1, CLCN3, HMMR, RTL10, CHST3, PAX5, CENPA, CD81, TMEM80, DUSP3, CAPRIN2, SGCB, HAAO, RAD54B, ASNS, IFNAR2, CARM1,
ITK, STX17, NHLH1, RTF2, F5, RBM4B, SDF4, UFC1, DUSP14, SMAD4, KDM4D, RECQL5, LRAT, CD1E, ARHGAP10, ADAMTS3, ZDHHC18, ANAPC5, MIA2, ZNF580, TP53I11, NFX1, ERC1, MYOD1, PAPPA2,
SPAG7, TIMM9, CRY2, APOA4, BIRC3, ELOVL2, SETD1B, FKRP, KRT31, PRMT2, TARDBP, GOSR1, SLC11A2, HCG26, CRH, PANK4, UBR7, E2F1, SMO, MYC, GET1, MLEC, ARHGAP19, WDCP, TREX1,
BRMS1, CDC42EP2, TAPBP, PGRMC1, EPHX3, LCE2B, PLSCR1, GNPDA1, PPM1A, ANKRD49, MAB21L1, GAB2, DGKZ, OSM, PRAMEF11, NAGA, TRAF3, CISD1, TEDAR, HEATR3, PRKAA2, SERPINB13, TINF2, TTLL3, NCKAP1L,
PIK3R4, GOLGA3, LBR, TADA2A, NCLN, KIAA0040, AKR7A2, RCHY1, LOC644450, GDAP1L1, SLC5A5, SLC13A4, FBXL15, LHX1, SLC6A6, GABRG2, SORBS2, TYK2, KRTAP2-4, S100A4, BCL7B, ABCA7, ATP5MC3, HIRIP3, PHTF2,
PON3, MAB21L4, ZNF34, POMT2, N4BP3, FRMD8, KCNV2, CENPT, ZNF623, ATG4B, REEP5, ZNF23, BTN3A1, RETREG2, GAPVD1, BBS7, LY6G6C, NSUN5P1, IAPP, MAPK8IP2, SLC35E3, FAM76A, IL1RAPL2, DYNC1LI2, NAA38,
IRAK3, CCDC88C, C14orf93, LARP4, TMEM97, YME1L1, PHKA1, ENAH, H2AZ1, LRRC20, RPS2P45, KRT37, XPA, GTF2F1, ACTR10, DEPDC1, STRADA, WRNIP1, TBC1D19, HIPK3, DHRS11, CAPN10, NUDT7, RFX7, ACADS,
TRAV8-3, OXA1L, TLCD3A, ATG12, HTN3, LGALS14, CNOT1, HNF4G, TMEM50A, PCNA, CASR, ESYT1, PPIA, SPATS2L, TRA2B, APBB1, CCDC198, PAX2, NCBP1, RHPN1-AS1, MGST3, MADCAM1, TIPARP, LINC01587, MNAT1
